2,3,7,8-tetrachlorodibenzo-p-dioxin (TCDD) Primary B cell 30 nM 8 hr GSE80953
Homo sapiens, Enrichr library RNA-Seq Disease Gene and Drug Signatures from GEO

Study: GSE80953
Set type: genes differentially expressed between conditions of a GEO RNA-seq study
Resource: http://www.ncbi.nlm.nih.gov/geo/

Up-regulated or higher (488):
AC010970, AC012314, ACADM, ACAP2, ADAR, AFF4, AGO2, AGPAT5, ALKBH5, ANAPC16, ANKRD13A, ANP32A, ANXA11, ANXA6, AP1S2, AP2B1, APOBEC3C, APOBEC3G, ARCN1, ARF6, ARID5B, ARIH1, ARL4C, ARL6IP1, ARPC2,
ARPC4, ARPC5, ARPP19, ARRDC2, ASAH1, ATF4, ATM, ATMIN, ATP11B, ATP1B3, ATP5MG, B2M, B4GALT1, BAG5, BAZ2A, BIRC3, BMF, BMP2K, BPTF, BRAF, BRD2, BTG1, BTG2, BTLA, BZW1,
C11orf58, C6orf62, CALM1, CALM2, CALM3, CAP1, CAPZA1, CAPZA2, CAST, CBX1, CCDC186, CCM2, CCSAP, CCSER2, CD44, CD47, CD96, CDC42, CDC42SE1, CDV3, CEMIP2, CEP120, CEP170, CGGBP1, CH507-9B2,
CHCHD2, CHLSN, CHMP4B, CHPT1, CHRAC1, CHURC1, CKAP4, CLCN3, CLEC2D, CNN2, CNOT7, CNOT9, COX6B1, CREM, CRIM1, CRKL, CSDE1, CSNK1A1, CSNK1G3, CSNK2A2, CSRNP1, CSTB, CTDSPL2, CXCL8, CXCR4,
CYTH1, CYTIP, DAPP1, DDIT4, DDX17, DDX5, DDX6, DEK, DHTKD1, DNAJB2, DTX3L, DYRK1A, EAPP, EBF1, ECE1, EDEM1, EEF1A1P5, EEF1G, EEF2, EHD1, EHD4, EIF1AX, EIF2AK1, EIF2AK3, EIF2S2,
EIF3F, EIF3H, EIF4B, EIF4EP2, EIF4G2, EIF4G3, EIF5, EPS15, ETNK1, ETV6, EXOSC6, FAM111B, FAM13B, FAM3C, FBL, FBXL3, FNBP1, FOXP1, FTH1, FXR1, FXYD5, FYTTD1, GABARAP, GABPB1, GADD45B,
GALNT2, GGA2, GLTP, GNAS, GNB1, GRB2, GSR, H3-3A, H3-3B, H6PD, HAPSTR1, HERC1, HIPK3, HLA-DMA, HLA-DMB, HMGB1, HMGN1, HMGN2, HNRNPA1L3, HNRNPH1, HRK, HTT, HYCC2, ICOSLG, IDS,
IFNAR1, IFNGR2, IGKV1-39, IGKV1D-33, IGKV2-28, IKZF3, IL10RB, IL13RA1, IL2RA, IL6ST, IQGAP1, IRF2, IRF2BP2, IRF4, ITCH, ITM2B, ITPKB, JUND, KLF13, KLF6, KLF7, KLHL14, KPNA4, KRR1, KTN1,
LAPTM5, LPIN1, LPXN, LRRC75A, LY75, LYN, LYRM7, LYSMD2, LYST, MAGT1, MAP1LC3B, MAP3K1, MAPK1IP1L, MARCKSL1, MBD2, MBNL1, MDH1, MED13, MEF2A, METTL9, MFHAS1, MIDEAS, MKNK2, MOB1A, MOGS,
MORF4L1, MRFAP1, MRPS10, MSI2, MSL2, MTCO1P12, MTDH, MTMR6, MTND2P28, MTRNR2L6, MXI1, MYCBP2, MYL12A, MYL12B, NAP1L1, NCBP2, NCOA3, NCOA4, NDRG1, NEK7, NFE2L2, NFKBIA, NFKBIE, NIN, NIPBL,
NME2, NMT1, NOMO2, NONO, NOP53, NPAT, NR1D2, NR3C1, NR4A2, NRIP1, NUDT4, NUP50, NUTF2, ORAI2, P2RY8, PABPC1, PAIP2, PAK2, PALM2AKAP2, PAPOLA, PCBP1, PCBP2, PDCD2, PFKFB3, PGAM1,
PGRMC2, PHACTR1, PIM1, PIM3, PITPNA, PLEKHG1, PLEKHO1, PMEPA1, PNRC1, PPIA, PPP1CB, PPP1CC, PPP1R15A, PPP1R16B, PPP2R5C, PPP2R5E, PPP6C, PRDM2, PRDX1, PRELID3B, PRICKLE1, PRKD3, PRPF38A, PRRC2C, PSMA4,
PSMD11, PTEN, PTMA, PTP4A1, PTP4A2, PTPN11, RAB11FIP1, RAB1A, RAB30, RAB6A, RAB7A, RAB8B, RACK1, RALA, RAP2C, RAPGEF1, RARA, RASGEF1B, RASSF3, RBM17, RBPJ, RC3H1, REL, RESF1, RFTN1,
RGS2, RNF10, RNF167, ROCK1, RP11-641D5, RPL13A, RPL14, RPL15, RPL17, RPL19, RPL21, RPL27, RPL27A, RPL29, RPL3, RPL31, RPL32, RPL34, RPL35, RPL35A, RPL37, RPL38, RPL39, RPL41P2, RPL7,
RPL7L1, RPL8, RPL9P8, RPLP1, RPLP2, RPS11, RPS2, RPS20, RPS21, RPS27, RPS4X, RPS9, RPSA, RSL1D1, RUBCN, RUNX1, RUNX3, S1PR1, SAMSN1, SAP18, SAR1A, SAV1, SCAF11, SEC62, SEPHS2,
SERPINB2, SERPINB9, SERTAD2, SESN3, SET, SETX, SH2B3, SIRT1, SKIL, SLBP, SLC23A2, SLC2A1, SLC38A2, SLC43A2, SLC9A7, SMAD3, SMAP2, SMARCE1, SMC5, SMCHD1, SMN2, SNX6, SOAT1, SORL1, SOS2,
SP3, SPART, SPCS1, SPEN, SPOCK2, SPRING1, SRSF3, SSH2, SSR1, SSR3, ST8SIA4, STK17A, STK17B, STK24, STK4, STK40, STMN1, STRBP, SUMO1, SURF4, SYNGR2, SZRD1, TANK, TASOR, TAX1BP1,
TBL1X, TCAF2, TCFL5, TCL1A, TCP11L2, TERF2, TGFBR1, TGFBR2, TGIF2, TIPARP, TLE3, TMBIM6, TMED10, TMEM123, TMEM170A, TMSB4X, TMX4, TNFAIP8, TNFRSF13C, TNKS2, TNPO1, TOR1AIP1, TOR1AIP2, TPCN1, TRAF4,
TRAM1, TRIM4, TSC22D3, TTC3, TXNRD1, UBA52, UBALD2, UBC, UBE2B, UBE2D3, UBXN7, UGCG, UHMK1, URI1, USP12, USP24, USP7, VAV2, VCPIP1, VEZF1, VPS13C, WAC, WDR82, WTAP, WWC3,
XYLT1, YPEL3, YPEL5, YWHAE, YWHAG, YWHAZ, YY1, ZBTB18, ZDHHC20, ZFP36L2, ZFP91, ZNF264, ZNF318

Down-regulated or lower (497):
SNU13, FLOT2, TPM3, COX16, UBA1, OAS2, CD86, EIF1, PSMB1, DDX39B, G3BP1, APLP2, SPCS3, IGKV4-1, RPL22, KPNA2, LTB, IFI16, IGHV3-33, PDIA6, ZBTB4, RAB29, MTRNR2L12, HNRNPA3, TBL1XR1,
G3BP2, EEF1B2, RPS6, RPL23, PWP1, AKAP11, EMP3, IGKV3D-11, GANAB, QARS, RPS12, ARHGDIA, SAFB, FCMR, AP3B1, MCM3, SAP30BP, SLC35E2B, YBX1, SFPQ, RPL39P5, RPS19, MICOS10, TMEM120A, RPL10A,
TATDN2, IRF8, EPRS1, RPS10, XRCC6, IL16, RUBCNL, IGHV4-59, IL7R, SREBF2, HNRNPD, HERPUD1, RPL37A, HNRNPC, CTR9, CIRBP, POU2AF1, FDFT1, MFAP1, RPS15, CCT3, MX1, SUMO2, GTPBP4, CORO1A,
NOP56, VCP, RAN, PTBP1, LCP1, PLAC8, HNRNPA0, ATF7IP, IGHV3-7, ILF2, SAE1, LNPEP, SLC25A3, IGKV1-33, RPS17, RPS23, ZC3H13, ATP6V0C, CCT2, TUBA1B, RPS8, CD52, SLC43A3, MT-ND5, IGLV1-44,
ARLN, COMMD6, NPM1, FUS, RNF145, WARS1, PHB1, PRPF6, HSPA8, CSK, HSPH1, RPS2P5, BCLAF1, TUFM, EIF4A1, EIF6, HDGF, PTPRCAP, SAMD9, NACA, LTA4H, TRANK1, FCRLA, HSP90AA1, CTSS,
HSPA5, HSPA4, AP000936, CCT5, LARS1, CAPRIN1, NBN, RPS27A, SP140, IGKV1D-39, IGLV2-8, CD83, SERBP1, FCER2, CDC37, MLEC, MT-ATP8, XRCC5, CCR7, CD53, HCLS1, IGKV3-11, CACYBP, MEF2C, HINT1,
CYBA, DDX42, ANP32E, IGHV1-18, CYBB, COX6C, IGLC3, RPS13, CLIC1, CAPNS1, SNRPD3, MCL1, HNRNPF, CHD3, SELL, CHD4, PPA1, IGLV3-25, RPL3P4, RPS25, PFDN5, PAX5, RGPD6, CD19, EHBP1L1,
BTK, ATP5MC1, ALDOA, PLEK, SDF4, SLC38A1, TUBB, RPL36A, CCDC47, RPS15A, IRF9, SYK, HNRNPU, EIF3A, WDR1, SPIB, NME1, HNRNPH3, TMF1, SYNCRIP, EIF3C, NAA15, API5, RABAC1, RPS18,
MCM5, NASP, RP11-572P18, APP, IGLV2-23, NUMA1, CCT8, PIKFYVE, NARS1, RPL9, XPOT, ARHGAP45, ACTR3, IGKV1-5, PKM, IGKV3-20, SMC1A, PPIAP22, CCL4, TRIR, IGLV3-19, SNRPD1, PTGES3, TRMT112, RNF44,
IGLV3-1, PKIG, RPL18, CCDC88B, SLC7A1, OGFR, EIF3E, PLEKHA2, SC22CB-1E7, IGKV3-15, IFITM3, TXNIP, EFTUD2, MARCKS, IGLV3-21, CD74, JAK1, PBXIP1, IGKV2D-28, FAU, ATP5F1A, SRRM2, OAZ1, IGKV1D-12, SLC25A5,
HNRNPR, PTPN6, ARHGAP25, RPS29, LOC102724594, EEF1D, BLK, NUCKS1, ACTG1, NBR1, SRSF1, PSMB3, NOMO1, AD000091, CD79B, SGK1, IGLV1-47, CD72, RPL23A, STAT1, RPL17-C18orf32, DARS1, HLA-DPA1, TRAF1, LGALS9,
MT-ND2, SMC6, SRSF9, EVI2B, IGHV3-21, TBC1D9, RNASE6, MTCO1P40, LIMD2, APEX1, ATP5MC2, RPL26, TRIM22, UTP3, IGLV2-14, DYNLL2, BST2, HLA-B, MT-CO1, DYNLRB1, RPL22L1, PSME1, NAGK, WDFY4, CSTF2T,
HSPD1, PSAP, CCT7, PSAT1, MT-CO2, PECAM1, BANF1, HSPE1, LDHA, ATP1A1, ASNS, CD79A, LDHB, CD48, MDFIC, IARS1, RAB8A, TPT1, VPS18, RPL10, CD40, PPIB, PIK3AP1, TARDBP, TOP1,
GBP4, ARL6IP5, PRPF19, PRMT1, MS4A1, DBI, SRSF7, CNDP2, RTCB, UBB, AZIN1, RIPOR1, RPS3A, RPL28, IGLC2, RPS24, RAB1B, GGNBP2, MTRNR2L8, HLA-A, NBEAL1, DDX23, KDM2A, SHMT2, COPZ1,
PPP1R9B, RP11-466H18, ANP32B, KDM2B, HLA-F, IMPDH2, CYB561A3, TPI1, AL078584, TAF15, HLA-E, MT-ND6, IPO5, RPS28, PA2G4, RP11-761N21, MSN, HNRNPA2B1, RPS3, EZR, HSP90B1, ACTB, SOD2, MTATP6P1, IGHM,
PHB2, CMTM6, UNC45A, ERAP2, PDCD4, HNRNPK, TARS1, GBP2, PSME3, H3P6, ARHGAP30, DDX21, FCRL3, TMA7, BLOC1S2, WIPF1, IGHV1-69-2, IGHV3-48, BANK1, MRTO4, IGHD, DOCK8, RPL36, HIF1A, EGLN2,
CPNE1, MYL6, HLA-DRB1, ENO1, RPS7, AKT2, SQSTM1, U2AF2, SH3BP5, RPL11, CANX, HSD17B4, IPO4, ADGRE5, MT-ND1, PPIG, HLA-DPB1, MT-CO3, RPL41, DGKD, SUN2, RP11-1035H13, YWHAB, LBH, PARP1,
IGKC, USP19, IL2RG, MT-ATP6, PDIA3, STAT6, NFKB1, PFN1, SUPT5H, RPL13, MTRNR2L1, RPL6, HLA-DQA1, NOLC1, TMX3, PSME2, PPP2R1A, ISG20, ESYT1, ICAM3, RPS26, HLA-C, FTL, DCAF13, MT-ND4L,
SMN1, HLA-DRB3, ETS1, CXCR5, CD37, HNRNPA1, RPS14, IGLL5, EVI2A, CALR, MAN1A1, IKZF1, MT-CYB, FARSB, WDR46, PSMD1, EPSTI1, BCAT1, HSPA9, RPL7A, ARPC3, NUCLEOLIN, PDCD6IP, ATP2B1, DDX50,
PGK1, MTREX, RBM10, SSRP1, GRN, AHCY, EIF5B, UCP2, TMEM109, HLA-DRA, TOMM7, HADHB, SRRT, EDF1, UBE2L6, HLA-DQB1, ILF3, ERP29, HSP90AB1, ATOSA, GPI, HLA-DQA2
